CPC005 A375 24H-dihydroergocristine-10.0
Homo sapiens, Enrichr library LINCS L1000 Chem Pert

Set type: genes differentially expressed after treatment with a drug or compound
Resource: https://clue.io/

Up-regulated or higher (46):
- ABCE1 (ATP binding cassette subfamily E member 1)
- ACBD3 (acyl-CoA binding domain containing 3)
- AKT3 (AKT serine/threonine kinase 3)
- ANGPT2 (angiopoietin 2)
- ARHGAP28 (Rho GTPase activating protein 28)
- ARID4B (AT-rich interaction domain 4B)
- BATF (basic leucine zipper ATF-like transcription factor)
- CA12 (carbonic anhydrase 12)
- CACNA1G (calcium voltage-gated channel subunit alpha1 G)
- CACNA1H (calcium voltage-gated channel subunit alpha1 H)
- CACYBP (calcyclin binding protein)
- CBFA2T2 (CBFA2/RUNX1 partner transcriptional co-repressor 2)
- CBLL1 (Cbl proto-oncogene like 1)
- CDC20 (cell division cycle 20)
- CEP68 (centrosomal protein 68)
- CLPX (caseinolytic mitochondrial matrix peptidase chaperone subunit X)
- CLU (clusterin)
- CNPPD1 (cyclin Pas1/PHO80 domain containing 1)
- CR2 (complement C3d receptor 2)
- CRELD2 (CRELD disulfide isomerase 2)
- CTSE (cathepsin E)
- DENR (density regulated re-initiation and release factor)
- DLK2 (delta like non-canonical Notch ligand 2)
- DSG2 (desmoglein 2)
- ENSA (endosulfine alpha)
- FOXM1 (forkhead box M1)
- IDH2 (isocitrate dehydrogenase (NADP(+)) 2)
- IFRD1 (interferon related developmental regulator 1)
- ITCH (itchy E3 ubiquitin protein ligase)
- KCND3 (potassium voltage-gated channel subfamily D member 3)
- MARS1 (methionyl-tRNA synthetase 1)
- MIA2 (MIA SH3 domain ER export factor 2)
- MLEC (malectin)
- NAXD (NAD(P)HX dehydratase)
- NOLC1 (nucleolar and coiled-body phosphoprotein 1)
- NOTCH1 (notch receptor 1)
- NTRK2 (neurotrophic receptor tyrosine kinase 2)
- PGAM1 (phosphoglycerate mutase 1)
- PIK3R3 (phosphoinositide-3-kinase regulatory subunit 3)
- PTMA (prothymosin alpha)
- QKI (QKI, KH domain containing RNA binding)
- RPS6KB1 (ribosomal protein S6 kinase B1)
- SNAP25 (synaptosome associated protein 25)
- TENT4A (terminal nucleotidyltransferase 4A)
- TMEM106C (transmembrane protein 106C)
- ULK2 (unc-51 like autophagy activating kinase 2)

Down-regulated or lower (27):
ADRB3, ANO10, APBB2, APEH, APOA1, ATP6V1C1, ATP9A, ATXN2L, BCR, BEX4, BIRC3, BLK, CACNA1I, CASP1, CBLB, CHD7, CHEK1, CNOT4, CYP2A7, HNRNPH2, IMPG1, PIN1P1, POLR1HASP, ZNF821, ZNF862,
ZP2, ZZEF1
